Gene list: CPC007 A375 6H-k784-3131-10.0
Species: Homo sapiens
Database: Enrichr library LINCS L1000 Chem Pert
Set type: genes differentially expressed after treatment with a drug or compound
Resource: https://clue.io/

Up-regulated or higher (162):
AASS ABCD3 ADH5 AGL AGO2 AHNAK AK2 AKAP8L AKAP9 AKR1B1 ALDH3A1 AMZ2 ANKRA2 AP1M2 AP2S1 APAF1 APBA1 APEH APOE AQP1 ARHGAP19 ARHGAP28 ARHGAP33 ARHGEF15 ARHGEF3
ARID4B ARID5B ARL6IP1 ARMC1 ART1 ASRGL1 ATG9A ATP11A AZGP1P1 BBX BCLAF1 BGN BIRC2 BSPRY BTF3P11 BTK BTNL2 C1orf54 C5 CACNG4 CACNG5 CAPZA2 CASP1 CAV2 CBLL1
CCDC22 CCHCR1 CCL25 CCND1 CCR9 CD44 CDC40 CDHR1 CDV3 CEACAM1 CENPS CEP76 CLDN7 CLN8 CNMD COIL COL10A1 COL1A1 COPZ2 CPD CRBN CREB3L1 DCAF11 DDB1 DDX28
DGCR11 DICER1 DMWD DNAI2 DNASE1L1 DTL DTWD1 DUSP5 DYNC1LI2 EIF1AX ELAVL1 EPHA3 EPOR ERG ERLIN1 FAIM FOXC2 GABRB3 GHR GPR22 GTF2H3 HAUS5 HEBP1 HEMK1 HIGD1B
HIGD2A HLF HLTF HNF4G HNRNPAB HNRNPM HOMER2 HOXA11 HSD17B11 HSP90B1 HSPH1 IDUA IGHM IL13RA1 ITGB1BP1 ITGB3 ITGB5 ITGB6 ITPR1 JPT2 KIRREL1 LAMB4 LAP3 LDB1 LOXL3
MAP4K5 MELK NOTCH1 NPFFR1 NPTN NR2F6 NREP NUP214 PHGDH PHKB PLCE1 PMM2 PNLIPRP2 POLD4 PRKAG2 PTK2B RAP1GAP RARB RBMX REEP5 REG1CP SGF29 SMC1A SMYD3 ST3GAL6
SYK SZRD1 TANK TBC1D1 TLCD3A UBE2C UBQLN2 UTP14A VAV3 XYLB ZNF148 ZNF586

Down-regulated or lower (87):
- MTCL1 (microtubule crosslinking factor 1)
- CCL5 (C-C motif chemokine ligand 5)
- COPS7B (COP9 signalosome subunit 7B)
- BEND5 (BEN domain containing 5)
- GGA1 (golgi associated, gamma adaptin ear containing, ARF binding protein 1)
- HAND2 (heart and neural crest derivatives expressed 2)
- RPN1 (ribophorin I)
- EGFR (epidermal growth factor receptor)
- DNAH3 (dynein axonemal heavy chain 3)
- HBB (hemoglobin subunit beta)
- PPP2R5D (protein phosphatase 2 regulatory subunit B'delta)
- ALPL (alkaline phosphatase, biomineralization associated)
- ANAPC2 (anaphase promoting complex subunit 2)
- BLVRA (biliverdin reductase A)
- PLAAT1 (phospholipase A and acyltransferase 1)
- CALM1 (calmodulin 1)
- TDRD3 (tudor domain containing 3)
- CALU (calumenin)
- LRRC15 (leucine rich repeat containing 15)
- FLOT1 (flotillin 1)
- HESX1 (HESX homeobox 1)
- RADX (RPA1 related single stranded DNA binding protein, X-linked)
- ARHGAP25 (Rho GTPase activating protein 25)
- BLNK (B cell linker)
- ADAMTS7 (ADAM metallopeptidase with thrombospondin type 1 motif 7)
- AUP1 (AUP1 lipid droplet regulating VLDL assembly factor)
- NTRK2 (neurotrophic receptor tyrosine kinase 2)
- BNIP3L (BCL2 interacting protein 3 like)
- DYRK1B (dual specificity tyrosine phosphorylation regulated kinase 1B)
- JMJD6 (jumonji domain containing 6, arginine demethylase and lysine hydroxylase)
- USP6NL (USP6 N-terminal like)
- FXYD6 (FXYD domain containing ion transport regulator 6)
- ARL1 (ARF like GTPase 1)
- RPA1 (replication protein A1)
- ARHGAP32 (Rho GTPase activating protein 32)
- MAPKAPK2 (MAPK activated protein kinase 2)
- STAT5B (signal transducer and activator of transcription 5B)
- ARHGAP33 (Rho GTPase activating protein 33)
- FAM184A (family with sequence similarity 184 member A)
- PLPP3 (phospholipid phosphatase 3)
- BHMT2 (betaine--homocysteine S-methyltransferase 2)
- ASS1 (argininosuccinate synthase 1)
- DNAJB1 (DnaJ heat shock protein family (Hsp40) member B1)
- PIK3R4 (phosphoinositide-3-kinase regulatory subunit 4)
- CACNA1I (calcium voltage-gated channel subunit alpha1 I)
- BCAT1 (branched chain amino acid transaminase 1)
- PLEKHH3 (pleckstrin homology, MyTH4 and FERM domain containing H3)
- RAB11FIP2 (RAB11 family interacting protein 2)
- HROB (homologous recombination factor with OB-fold)
- IGFALS (insulin like growth factor binding protein acid labile subunit)
- EBP (EBP cholestenol delta-isomerase)
- HPCAL4 (hippocalcin like 4)
- HS3ST1 (heparan sulfate-glucosamine 3-sulfotransferase 1)
- CLPP (caseinolytic mitochondrial matrix peptidase proteolytic subunit)
- CLEC7A (C-type lectin domain containing 7A)
- DAXX (death domain associated protein)
- HTR2C (5-hydroxytryptamine receptor 2C)
- DDX17 (DEAD-box helicase 17)
- TLE6 (TLE family member 6, subcortical maternal complex member)
- LPGAT1 (lysophosphatidylglycerol acyltransferase 1)
- INPP1 (inositol polyphosphate-1-phosphatase)
- EIF5A (eukaryotic translation initiation factor 5A)
- DCAF16 (DDB1 and CUL4 associated factor 16)
- PDE4DIP (phosphodiesterase 4D interacting protein)
- ACTB (actin beta)
- AURKA (aurora kinase A)
- ADD3 (adducin 3)
- TMCO1 (transmembrane and coiled-coil domains 1)
- SKIC2 (SKI2 subunit of superkiller complex)
- SESN1 (sestrin 1)
- TP53BP1 (tumor protein p53 binding protein 1)
- PCM1 (pericentriolar material 1)
- IMPDH1 (inosine monophosphate dehydrogenase 1)
- HDAC6 (histone deacetylase 6)
- PPAT (phosphoribosyl pyrophosphate amidotransferase)
- GP2 (glycoprotein 2)
- FAM174B (family with sequence similarity 174 member B)
- BIRC5 (baculoviral IAP repeat containing 5)
- H2AC16 (H2A clustered histone 16)
- DCAF7 (DDB1 and CUL4 associated factor 7)
- BLOC1S1 (biogenesis of lysosomal organelles complex 1 subunit 1)
- BCL7A (BAF chromatin remodeling complex subunit BCL7A)
- COPB2 (coat protein complex I subunit beta 2)
- FOS (Fos proto-oncogene, AP-1 transcription factor subunit)
- HTR3A (5-hydroxytryptamine receptor 3A)
- BHLHE40 (basic helix-loop-helix family member e40)
- RXYLT1 (ribitol xylosyltransferase 1)
